Transmural Master Airway Branching GSE90148 1
Mus musculus, Enrichr library RNAseq Automatic GEO Signatures Mouse

Study: GSE90148
Set type: genes differentially expressed between conditions of a GEO RNA-seq study

Up-regulated or higher (250):
Gm28438, Aida, Hmgb3, Snai2, Prps1l3, Usp16, Nln, Abce1, Rpp30, Spc24, Dynll1, Elp4, Tomm70a, mt-Nd5, Mrps33, Shcbp1, Mycbp, Senp8, Mest, Calm1, Ovca2, Dnajc2, Ciao2a, Cep68, Atp5mj,
Gpr183, Rars2, Mis18a, Tal1, Rps24, Dek, Neto2, Ppp2r3c, Tmem126b, Jpt2, Amd1, Snrpd3, Elk3, Tipin, Eogt, Snrpd2, Lyrm2, Ccnd1, Bcl2, Phf20l1, mt-Nd1, Dhfr, Srsf7, Nap1l5, Bclaf1,
Ralb, Arhgef15, Nol10, Tiam2, Ptcd3, Ttc33, Donson, Nox1, Mrps25, Slc16a6, Dnajc9, Usp1, Crppa, Top1, Slc25a24, Mmrn1, Lrrc49, Ddx18, Hecw2, Hapln3, C330018D20Rik, 1110059G10Rik, Ppat, Rbm8a, Casp8ap2,
Gm13167, Antxr2, Sptssa, Mak16, Skida1, Pip4k2a, Nif3l1, Bclaf3, Ino80c, Utp6, Hapln1, Fam124a, Mindy3, Noc3l, Srsf3, Nipa2, Hspa14, Cpap, Ddx52, Irag1, Adamts20, Ran, Ube2v2, Ssb, Trub2,
Zfp37, Ldb2, Map2k6, Trip13, Larp7, Tek, Etf1, Cxcl12, Colec10, Dis3, mt-Nd2, Ints8, Pde12, Tubgcp5, Atp5me, Pclaf, Itga2, Cdh5, Wdr89, Sass6, Polr3b, Phf14, Tfb2m, Dscc1, Homez,
Fkbp5, Bend3, Tsg101, Ddx21, Gen1, RP23-74O12.8, Ptprb, Cdh2, Sf3b6, Ddah1, Atp6-ps, Klhl6, Kiz, Bnip2, Utp15, Hspd1, Ppa1, Haus3, Immt, Mapk11, Atp5pb, Nol11, Caprin1, Rpf2, Zfp518b,
Psmb4, Angel2, Pex3, Fgfr1op2, Eif3j2, Denr, Cdca7, Dna2, Clca3a1, Aplnr, Nmd3, Ttpal, Ndufb6, Cibar1, Nae1, Hypk, Mettl1, Gtf2h2, Ripply3, Mns1, Rrm2, Mcm4, Gtf3c6, Tmsb10, Cdk2ap1,
Mrpl32, Eif2s1, Pbdc1, Prr5l, Fastkd2, Hmgb2, Ywhab, Rpgrip1l, Sephs1, Thg1l, Dkc1, Lancl2, Nme1, Suv39h2, Gcdh, Rcc1, Smc6, Med8, Prmt3, Ccnyl1, Flt1, Efr3b, Tpgs2, Adamts18, Nqo2,
Abcg2, Wdr12, Cul2, Atp5pf, Tmem200a, Fli1, Eef1e1, Mospd1, Rasgrp3, Smc2, Kti12, Gprin1, Nol8, Gnl3, Eif5, Cstf2, Camk4, Lsm1, Odc1, Ndufaf4, Cul1, Fbxo22, Mfap1a, Ift74, Rbm34,
Hsph1, Abracl, Cul4b, 4930453N24Rik, Rsl1d1, Orc2, Sfpq, Atp5mg, Brd9, Itpa, Lin7a, Timm22, Gcat, Bbip1, Smim15, Tbcb, Tra2b, Abitram, Nasp, Slf1, Nin, Lsm5, Thumpd3, Dysf, Smarca5

Down-regulated or lower (250):
AA986860 Abca2 Abca7 Acod1 Acvr1b Adam8 Adm2 Adra2a Agrn Aldh1l2 Aldoc Alkbh5 Angptl7 Apol9b Arfgef3 Por Arg1 Atp1a2 Bbc3 Bcl3 Bcl6 Bhlhe40 Bmp2 Bst2 C2
C3 C3ar1 C5ar1 Ca9 Cacna1g Cacng3 Camkv Cbarp Ccdc120 Ccdc85c Ccl5 Cd14 Cd274 Cdkn1a Cdkn2b Cers4 Chpf2 Cish Clec4d Cln6 Clstn3 Coro2a Cpt1c Crocc2 Ctsf
Cxcl10 Cxcl16 Cxcl2 Cyp2s1 Dbp Ddx60 Dennd2d Dhrs3 Dhx58 Dlg4 Ebf4 Eif2ak3 Elf3 Elmo3 Eno2 Enpp5 Ephx1 Exoc3l4 F2rl1 Fam131a Fam234b Fbn2 Fgf11 Fos Gbp11
Gbp2 Gbp3 Gbp5 Gbp6 Gbp7 Gbp9 Rgs16 Gdf15 Gm10356 Gm13651 Gm2163 Gm2a Gm6361 Gpnmb Grik5 Grina H2-K1 H2-Q5 H2-Q6 H2-Q7 H2-T23 Helz2 Hpn Ier3 Ifi203
Ifi35 Ifi44 Ifi47 Ifih1 Ifit1 Ifit3 Ifit3b Ifitm3 Ifnlr1 Igfbp3 Iigp1c Il1a Inafm1 Irf7 Irf8 Irf9 Irgm1 Irgm2 Isg15 Itpr3 Junb Kbtbd11 Kcnq4 Kif1a Kifc2
Klf9 Lama5 Lamc3 Lgals3 Lgals3bp Lipg Lonrf1 Lonrf3 Lpin1 Lrp2 Ltbp2 Lurap1l Maff Mafg Map3k5 Mapkapk3 Mapre3 Mroh1 Mslnl Msr1 Mst1r Muc1 Mx1 Mx2 Mxi1
Myo5b Naga Ndrg1 Nfkbiz Nhsl3 Ninj1 Nptxr Nxph4 Oas1b Oas2 Oasl2 P4ha1 Pabpc1l2b Paqr7 Parp10 Parp12 Parp14 Parp9 Per1 Phf11d Pitpnm1 Plac8 Plekhg6 Podn Ppme1
Prkar1b Prkcd Prph Psmb8 Ptgs2 Rab11fip1 Rasl11b Reg3g Rgl3 Rhbdf2 Rigi Rnf112 Zfp36 RP24-560O24.2 Rsad2 Rtp4 Saa3 Scnn1g Sema4b Serpina3g Sertad3 Sesn2 Spp1 Shisa5 Shisal1
Slamf7 Slc15a3 Slc2a1 Slc44a4 Slco4a1 Slfn1 Slfn8 Snx22 Socs3 Xdh Sorl1 Sp100 Sp6 Spsb1 Srcin1 Srebf1 Ssc4d Stat1 Stat2 Stat3 Steap4 Stim1 Susd2 Sytl1 Tagap1
Tap1 Tapbp Me1 Tcirg1 Tgm1 Tgtp1 Tgtp2 Thbs3 Tjp3 Tmc4 Tmem213 Tmem221 Tnfaip2 Tnfaip3 Trim21 Trim30a Uba7 Usp18 Vill Wnt4 Wnt7a Xaf1 Zbp1 Zbtb7b Zc3h6
